CPC005 MCF7 6H-dihydroergocristine-10.0
Homo sapiens, Enrichr library LINCS L1000 Chem Pert

Set type: genes differentially expressed after treatment with a drug or compound
Resource: https://clue.io/

Up-regulated or higher (22):
- RRP1B (ribosomal RNA processing 1B)
- CEP76 (centrosomal protein 76)
- HBB (hemoglobin subunit beta)
- NOTCH1 (notch receptor 1)
- EHD1 (EH domain containing 1)
- NCK1 (NCK adaptor protein 1)
- ADH5 (alcohol dehydrogenase 5 (class III), chi polypeptide)
- ARHGAP33 (Rho GTPase activating protein 33)
- CLCNKB (chloride voltage-gated channel Kb)
- DNAH3 (dynein axonemal heavy chain 3)
- ABI2 (abl interactor 2)
- SEC23A (SEC23 homolog A, COPII component)
- CCDC25 (coiled-coil domain containing 25)
- ZC3H7B (zinc finger CCCH-type containing 7B)
- ELK4 (ETS transcription factor ELK4)
- ADCY9 (adenylate cyclase 9)
- PLCE1 (phospholipase C epsilon 1)
- KDM4A (lysine demethylase 4A)
- ADAP1 (ArfGAP with dual PH domains 1)
- BUB1 (BUB1 mitotic checkpoint serine/threonine kinase)
- CPD (carboxypeptidase D)
- IFT81 (intraflagellar transport 81)

Down-regulated or lower (4):
CD164, CD163, ATXN1, DPY19L2P2
